# CPC017 MCF7 6H-BRD-K23478508 (digoxin)-10.0

Organism: Homo sapiens
Source: Enrichr library LINCS L1000 Chem Pert
Set type: genes differentially expressed after treatment with a drug or compound
Resource: https://clue.io/

Up-regulated or higher (99):
- ZXDC (ZXD family zinc finger C)
- CACNG4 (calcium voltage-gated channel auxiliary subunit gamma 4)
- ARL4D (ARF like GTPase 4D)
- COPZ2 (coat protein complex I subunit zeta 2)
- DNAI2 (dynein axonemal intermediate chain 2)
- AMDHD2 (amidohydrolase domain containing 2)
- BATF (basic leucine zipper ATF-like transcription factor)
- SPAG7 (sperm associated antigen 7)
- HNF4G (hepatocyte nuclear factor 4 gamma)
- ATP11A (ATPase phospholipid transporting 11A)
- ASIC2 (acid sensing ion channel subunit 2)
- AASS (aminoadipate-semialdehyde synthase)
- TMEM106C (transmembrane protein 106C)
- NAXD (NAD(P)HX dehydratase)
- ABCF1 (ATP binding cassette subfamily F member 1)
- GPR107 (G protein-coupled receptor 107)
- ZWILCH (zwilch kinetochore protein)
- PGRMC1 (progesterone receptor membrane component 1)
- ELAC1 (elaC ribonuclease Z 1)
- GMFB (glia maturation factor beta)
- HGD (homogentisate 1,2-dioxygenase)
- MYLK (myosin light chain kinase)
- IQGAP1 (IQ motif containing GTPase activating protein 1)
- CSNK2A1 (casein kinase 2 alpha 1)
- CCL18 (C-C motif chemokine ligand 18)
- CACNA1I (calcium voltage-gated channel subunit alpha1 I)
- ACAP1 (ArfGAP with coiled-coil, ankyrin repeat and PH domains 1)
- REG1CP (regenerating family member 1 gamma, pseudogene)
- NOTCH1 (notch receptor 1)
- CHRNG (cholinergic receptor nicotinic gamma subunit)
- ATP2B1 (ATPase plasma membrane Ca2+ transporting 1)
- IL22RA1 (interleukin 22 receptor subunit alpha 1)
- MYO1F (myosin IF)
- DDX10 (DEAD-box helicase 10)
- CRISP1 (cysteine rich secretory protein 1)
- PROM1 (prominin 1)
- CHD8 (chromodomain helicase DNA binding protein 8)
- PRCP (prolylcarboxypeptidase)
- COL10A1 (collagen type X alpha 1 chain)
- CLCN7 (Cl-/H+ antiporter 7)
- ANGPTL2 (angiopoietin like 2)
- ARPP19 (cAMP regulated phosphoprotein 19)
- GPR137 (G protein-coupled receptor 137)
- KRT5 (keratin 5)
- DSG2 (desmoglein 2)
- DENND1C (DENN domain containing 1C)
- DGCR11 (DiGeorge syndrome critical region gene 11)
- NUP93 (nucleoporin 93)
- TMEM156 (transmembrane protein 156)
- PKP3 (plakophilin 3)
- ARHGAP22 (Rho GTPase activating protein 22)
- CACYBP (calcyclin binding protein)
- ARID5B (AT-rich interaction domain 5B)
- RAD50 (RAD50 double strand break repair protein)
- CD44 (CD44 molecule (IN blood group))
- POU5F1P4 (POU class 5 homeobox 1 pseudogene 4)
- JPT2 (Jupiter microtubule associated homolog 2)
- NRF1 (nuclear respiratory factor 1)
- DDX28 (DEAD-box helicase 28)
- PPP2R5B (protein phosphatase 2 regulatory subunit B'beta)
- PWP1 (PWP1 homolog, endonuclein)
- EP400 (E1A binding protein p400)
- TAF1A (TATA-box binding protein associated factor, RNA polymerase I subunit A)
- H2BC4 (H2B clustered histone 4)
- KLF9 (KLF transcription factor 9)
- COA1 (cytochrome c oxidase assembly factor 1)
- ZNF148 (zinc finger protein 148)
- TLCD3A (TLC domain containing 3A)
- AK2 (adenylate kinase 2)
- FCER1G (Fc epsilon receptor Ig)
- ATRX (ATRX chromatin remodeler)
- ADAMTS7 (ADAM metallopeptidase with thrombospondin type 1 motif 7)
- HOXA2 (homeobox A2)
- ATG12 (autophagy related 12)
- CCND2 (cyclin D2)
- NABP1 (nucleic acid binding protein 1)
- LAP3 (leucine aminopeptidase 3)
- ARHGAP19 (Rho GTPase activating protein 19)
- BAP1 (BRCA1 associated deubiquitinase 1)
- OXA1L (OXA1L mitochondrial inner membrane insertase)
- ITCH (itchy E3 ubiquitin protein ligase)
- ELAVL1 (ELAV like RNA binding protein 1)
- PPIL2 (peptidylprolyl isomerase like 2)
- HOMER2 (homer scaffold protein 2)
- KCNK10 (potassium two pore domain channel subfamily K member 10)
- FAM234B (family with sequence similarity 234 member B)
- DPYSL3 (dihydropyrimidinase like 3)
- CACNG5 (calcium voltage-gated channel auxiliary subunit gamma 5)
- CCDC59 (coiled-coil domain containing 59)
- CTRL (chymotrypsin like)
- APOO (apolipoprotein O)
- CYTH2 (cytohesin 2)
- SPDL1 (spindle apparatus coiled-coil protein 1)
- CARMIL1 (capping protein regulator and myosin 1 linker 1)
- COL1A1 (collagen type I alpha 1 chain)
- BHLHE40 (basic helix-loop-helix family member e40)
- CYP2A7 (cytochrome P450 family 2 subfamily A member 7)
- C11orf71 (chromosome 11 open reading frame 71)
- SLC30A3 (solute carrier family 30 member 3)

Down-regulated or lower (65):
- PCLAF (PCNA clamp associated factor)
- C2 (complement C2)
- CD24 (CD24 molecule)
- ACAA1 (acetyl-CoA acyltransferase 1)
- MPC2 (mitochondrial pyruvate carrier 2)
- HOXA10 (homeobox A10)
- NPEPL1 (aminopeptidase like 1)
- HEG1 (heart development protein with EGF like domains 1)
- BMAL1 (basic helix-loop-helix ARNT like 1)
- TIAM1 (TIAM Rac1 associated GEF 1)
- GYPA (glycophorin A (MNS blood group))
- CCNB2 (cyclin B2)
- ZYX (zyxin)
- SLC19A4P (solute carrier family 19 member 4, pseudogene)
- TMEM248 (transmembrane protein 248)
- ACTL7A (actin like 7A)
- C3 (complement C3)
- GPR161 (G protein-coupled receptor 161)
- RASGRP2 (RAS guanyl releasing protein 2)
- WASHC4 (WASH complex subunit 4)
- IGHM (immunoglobulin heavy constant mu)
- HSPH1 (heat shock protein family H (Hsp110) member 1)
- ZSCAN12 (zinc finger and SCAN domain containing 12)
- LHX1 (LIM homeobox 1)
- TNFRSF21 (TNF receptor superfamily member 21)
- ZNF586 (zinc finger protein 586)
- COMMD8 (COMM domain containing 8)
- KXD1 (KxDL motif containing 1)
- COPB2 (coat protein complex I subunit beta 2)
- MELK (maternal embryonic leucine zipper kinase)
- NPAS2 (neuronal PAS domain protein 2)
- DOCK6 (dedicator of cytokinesis 6)
- OR10J1 (olfactory receptor family 10 subfamily J member 1)
- PAK6 (p21 (RAC1) activated kinase 6)
- IPO13 (importin 13)
- SPINK2 (serine peptidase inhibitor Kazal type 2)
- GFI1 (growth factor independent 1 transcriptional repressor)
- FAM135A (family with sequence similarity 135 member A)
- GABRP (gamma-aminobutyric acid type A receptor subunit pi)
- TRAPPC6A (trafficking protein particle complex subunit 6A)
- ATXN7L1 (ataxin 7 like 1)
- ASB4 (ankyrin repeat and SOCS box containing 4)
- PLXNA1 (plexin A1)
- LYRM1 (LYR motif containing 1)
- GNRHR (gonadotropin releasing hormone receptor)
- MOG (myelin oligodendrocyte glycoprotein)
- GALR3 (galanin receptor 3)
- MNAT1 (MNAT1 component of CDK activating kinase)
- HS3ST3A1 (heparan sulfate-glucosamine 3-sulfotransferase 3A1)
- FXYD6 (FXYD domain containing ion transport regulator 6)
- CMAS (cytidine monophosphate N-acetylneuraminic acid synthetase)
- CTSD (cathepsin D)
- BLMH (bleomycin hydrolase)
- GRSF1 (G-rich RNA sequence binding factor 1)
- CLCNKB (chloride voltage-gated channel Kb)
- TIMCC (TIM double twin CX3C motif chaperone)
- JADE2 (jade family PHD finger 2)
- ARHGAP26 (Rho GTPase activating protein 26)
- GABPB1-IT1 (GABPB1 intronic transcript)
- DCAF16 (DDB1 and CUL4 associated factor 16)
- LRP10 (LDL receptor related protein 10)
- RFC2 (replication factor C subunit 2)
- RPL18 (ribosomal protein L18)
- DICER1 (dicer 1, ribonuclease III)
- CDK1 (cyclin dependent kinase 1)
